Organism: Homo sapiens
Source: Harmonizome dataset CM4AI KOLF21J CRISPRi Gene Perturbation Atlas
Set type: gene perturbation
Association: gene-gene perturbation associations by differential expression of gene A following perturbation of gene B
Measurement: gene expression by RNA-seq

Increased expression (252):
SLC6A1, TPPP, S100A1, CRIP1, C1orf146, TNFRSF9, RAPSN, TF, PTH, CYP2C19, RUNX3, KCNK2, VWA3B, HAPLN2, PDYN, NTRK2, KLHL1, SLC25A34, IRGM, GOLGA8K, MEPE, CNR2, DRC1, OR14A2, LHFPL7,
TENT5D, GLYATL1B, GRXCR2, MRPL53, GSTM5, EMCN, GJB5, OR2B6, SIX6, FBXL8, CACNG3, CTRL, BSND, DBH, PCDHB6, PKP1, SOX14, OR4F17, FOXR1, ARSH, LGI1, DMRTC1B, ASB10, PTGS2, LGALS2,
SPACA5, NMUR2, KCNE4, TDRD9, OR2J3, TLX2, HCRTR2, ANKRD34A, SLC5A11, POSTN, STAP1, TDO2, LVRN, SBK3, FAM240C, PLN, TRIM31, PAPOLB, GPR37L1, KHDC1L, ARL14EPL, MS4A5, MROH5, DYNAP, PRG3,
ACER1, CCN5, DPEP2NB, MDFIC2, SMIM35, OR52P1, DNAAF6, MEIOSIN, GARIN6, ODAPH, CCDC190, GPRASP3, GPR83, FRK, GOLGA7B, TMCO2, ULBP1, NR1I3, DSG1, SCPPPQ1, TEX101, TFPI, FOXD1, LOC390937, ZIC4,
IL6, C7orf57, CACNG2, S100B, S100G, PRR18, FAP, RNF113B, MYH13, GZMB, NHLRC1, HNF4A, NLRP9, HMGCS2, TIGIT, TBPL2, THBD, ZCCHC12, ONECUT3, EPGN, RORC, KIF4B, C20orf144, C8G, HEMGN,
ARL13A, SUN3, CRYBA1, CROCC2, IL17REL, LRRC46, SLC32A1, KCNF1, BTNL3, CD248, KCNS2, CAGE1, DRD2, IFITM5, ALOXE3, CSTA, EDN1, PRR23A, SERPINA6, VILL, CER1, ZC3H12D, POU3F3, CIB4, NNMT,
SLC34A2, TGM3, PPP1R3C, IL33, SERPINB8, KCNA1, ARHGAP40, CXorf58, C1orf185, SYT5, CHRDL2, GOLGA8R, SIDT1, IL10RA, ART4, SCNN1B, PDCD1LG2, EPX, NR5A1, PENK, POTEI, POTEF, TAGAP, FGF16, PGR,
IDI2, TRIM7, LRRC25, ADAP1, TRPM5, MAEL, KLHL31, ABTB1, MMRN2, MDH1B, RHPN1, TM4SF18, ARG2, HDAC6, CENATAC, PITRM1, OCA2, CPHXL, GABRQ, SLC24A4, IL18R1, LGR6, HEY1, CFP, NOA1,
TP53I11, GALNT3, LOC730098, ATP1B2, SAMD8, CDKAL1, ZDHHC5, NMNAT2, BAK1, SLC38A5, MAPT, SV2B, GPR183, RELA, DTD2, WARS2, IFI6, CPSF4, LECT2, NSFL1C, DAZAP1, FGF2, MAP1LC3C, EFCC1, CCR6,
C2orf80, SPDYE5, DAW1, NYX, SLC37A2, FAM167A, ULK1, RACGAP1, UCK1, LEKR1, SLC9B1, NSG2, RSRC1, KIAA0825, HMGCL, SLC45A4, RAMP2, APLP2, HDGFL3, PABPC5, TPD52L2, DKKL1, CCDC148, SNX19, PRIM2,
COX19, CLDN10

Decreased expression (110):
CSF1, FIBCD1, CBFA2T3, MYLK4, IGFBP7, CD19, C6orf163, ETNPPL, CD96, PTGES, TRPV5, PHYHIPL, APOA1, ZNF319, LCP2, ALLC, P2RY6, TMEM204, GRAPL, FNDC11, HSD11B1, H3C14, ETV3L, ERFE, IGIP,
RAB36, PLEKHD1, ARHGAP36, UNC5A, ACTL8, SYCP2, PANK2, SLC7A8, ANGPT4, ITGB1BP2, SUMO4, PRPS2, XPO6, MRPL16, EIF2B4, RHBDL1, CNKSR1, BCL6B, EPSTI1, NDUFA3, MAF1, ZCRB1, NSUN3, BDH1, H1-2,
KIF22, PKN1, KRIT1, ZBED1, PPP2R5C, PDE4DIP, SEC23A, SARNP, MAGED2, EOLA2, ERVMER34-1, UBOX5, FOXH1, BPTF, TLE3, EDNRA, GPR34, ABI3BP, ECE1, PNPLA4, GRTP1, ZNF836, TIMM23, RAB10, TTC31,
PAXIP1, GMPR2, TTC14, LINC02983, DCLK1, BCL9L, KCNA3, WIZ, DRD4, CALCA, HPD, DDX10, SLC2A6, MACROH2A1, SMIM13, LRFN3, TOX4, MATCAP1, CDKL1, MAFK, TMEM223, GTF2A2, CD99L2, MIB2, PYROXD2,
CRB2, SFMBT2, PIP4K2C, BPGM, RHBDL3, CCDC71L, PKIB, AKIP1, CTNNA1, EHHADH

Set: SERPINF1
serpin peptidase inhibitor, clade F (alpha-2 antiplasmin, pigment epithelium derived factor), member 1. The protein encoded by this gene is a member of the serpin family, although it does not display the serine protease inhibitory activity shown by many of the other serpin family members. The encoded protein is secreted and strongly inhibits angiogenesis. In addition, this protein is a neurotrophic factor involved in neuronal differentiation in retinoblastoma cells.[provided by RefSeq, Mar 2011] (NCBI Entrez Gene Database, 5176)
